Set: CPC007 A375 24H-mls-0351065-10.0
Species: Homo sapiens
Database: Enrichr library LINCS L1000 Chem Pert
Set type: genes differentially expressed after treatment with a drug or compound
Resource: https://clue.io/

Up-regulated or higher (44):
ABCA5, ABCA6, ADRA2C, AFF1, AHR, APOOL, ARHGAP25, ASAP2, ATG3, ATXN2L, C6orf62, CACNB1, CCDC59, CCHCR1, CCL5, CCND1, CDHR1, CDK1, CFLAR, CHML, CMPK1, COPS8, CPNE3, DNAJC9, DPYSL4,
EIF2B3, ERLIN1, FOXC2, GABRA4, GAPDH, GFAP, IDUA, IGFBP1, JPT2, MTERF3, PGAM1, PLXND1, PRCP, RAD50, SLC27A3, TAF1A, TAF4, ZKSCAN5, ZNF335

Down-regulated or lower (48):
- TMEM165 (transmembrane protein 165)
- COLGALT2 (collagen beta(1-O)galactosyltransferase 2)
- RNMT (RNA guanine-7 methyltransferase)
- BCL7A (BAF chromatin remodeling complex subunit BCL7A)
- ST3GAL6 (ST3 beta-galactoside alpha-2,3-sialyltransferase 6)
- GPATCH8 (G-patch domain containing 8)
- EPHA3 (EPH receptor A3)
- CIZ1 (CDKN1A interacting zinc finger protein 1)
- HTR5A (5-hydroxytryptamine receptor 5A)
- BRCA2 (BRCA2 DNA repair associated)
- DBI (diazepam binding inhibitor, acyl-CoA binding protein)
- HBB (hemoglobin subunit beta)
- GPC1 (glypican 1)
- PPFIBP2 (PPFIB scaffold protein 2)
- PPID (peptidylprolyl isomerase D)
- FLJ42627 (uncharacterized LOC645644)
- EIF5A (eukaryotic translation initiation factor 5A)
- EEF1D (eukaryotic translation elongation factor 1 delta)
- CST6 (cystatin E/M)
- CLEC7A (C-type lectin domain containing 7A)
- IL12A (interleukin 12A)
- PPP2R5A (protein phosphatase 2 regulatory subunit B'alpha)
- RADX (RPA1 related single stranded DNA binding protein, X-linked)
- PKLR (pyruvate kinase L/R)
- TAF6 (TATA-box binding protein associated factor 6)
- ID4 (inhibitor of DNA binding 4)
- IFRD1 (interferon related developmental regulator 1)
- EYA2 (EYA transcriptional coactivator and phosphatase 2)
- UTP25 (UTP25 small subunit processome component)
- FN1 (fibronectin 1)
- ALMS1 (ALMS1 centrosome and basal body associated protein)
- DNAJC22 (DnaJ heat shock protein family (Hsp40) member C22)
- ARHGAP33 (Rho GTPase activating protein 33)
- AHCYL2 (adenosylhomocysteinase like 2)
- WNT7A (Wnt family member 7A)
- CHRM3 (cholinergic receptor muscarinic 3)
- TMCO1 (transmembrane and coiled-coil domains 1)
- KCNK7 (potassium two pore domain channel subfamily K member 7)
- WSB2 (WD repeat and SOCS box containing 2)
- HSPA13 (heat shock protein family A (Hsp70) member 13)
- HAX1 (HCLS1 associated protein X-1)
- ID3 (inhibitor of DNA binding 3)
- AMZ2 (archaelysin family metallopeptidase 2)
- NPAS2 (neuronal PAS domain protein 2)
- COCH (cochlin)
- NTRK2 (neurotrophic receptor tyrosine kinase 2)
- PPIA (peptidylprolyl isomerase A)
- ATF7IP (activating transcription factor 7 interacting protein)
